# CPC008 PC3 6H-ncgc00185090-03-10.0

Organism: Homo sapiens
Source: Enrichr library LINCS L1000 Chem Pert
Set type: genes differentially expressed after treatment with a drug or compound
Resource: https://clue.io/

Up-regulated or higher (9):
- ADCY9 (adenylate cyclase 9)
- ALDOA (aldolase, fructose-bisphosphate A)
- AMDHD2 (amidohydrolase domain containing 2)
- ASGR1 (asialoglycoprotein receptor 1)
- CA4 (carbonic anhydrase 4)
- DOCK6 (dedicator of cytokinesis 6)
- HDAC6 (histone deacetylase 6)
- MAPKAPK2 (MAPK activated protein kinase 2)
- TUBB6 (tubulin beta 6 class V)

Down-regulated or lower (11):
DYRK1B, AQP1, NRIP1, NCK2, NUSAP1, GDI2, DERA, CLDN7, NOS3, SH3BP5, AP2S1
